Organism: Homo sapiens
Source: Enrichr library LINCS L1000 Chem Pert
Set type: genes differentially expressed after treatment with a drug or compound
Resource: https://clue.io/

Up-regulated or higher (184):
LOC100508797, INKA2, IVD, TMEM177, COX7C, TAF1A, HUS1, DTNB, IL1RN, PATJ, CNTLN, CNPPD1, LMO4, ZNF329, ARHGAP35, GTF2E2, CCHCR1, GTSE1, IDH3B, CLDN5, RPAIN, IL16, MLN, CAPZA2, GHR,
HLF, CLU, PNP, EBF2, XRCC2, PTPRF, SIRT3, ARSD, PROM1, PHGDH, NRF1, JAKMIP2, NRXN2, DDX27, NALF2, IKBKE, ANKRA2, FAM234B, KLK3, RAD50, NR2E3, FN1, DCAF11, HEG1, CD44,
INO80B, KCNJ12, LMX1B, MTF2, ERBB3, CCNF, TLL2, PRY, PSIP1, CACNG5, BMP3, HSPG2, ANO1, DVL1, MBNL1, ZC3H7B, PLPPR2, AASS, NFE2L2, NOP14-AS1, GRM1, HLTF, ENDOU, GPR135, DEGS1,
NPAT, PMM2, CYP2R1, ZNF492, SEC22B, COL11A2, HDC, ATP5MJ, ADH5, CEP68, CCND2, HEBP1, IDS, CARS2, CALU, HSPH1, TBC1D1, LIMCH1, LSM14A, CCDC59, CAPN9, PRCP, C2CD2L, BCL7C, C2orf72,
GAPDH, HINT1, C11orf71, KAT7, EGFR, DNAI2, KCNS3, PPP2R3B, P4HA2, CLCN4, FAM182B, GOLGB1, LTBR, IFT81, C2orf68, MELK, UBAP2L, ODR4, MLNR, HIGD2A, CAPG, KCNAB1, ASB4, MARS1, CEP104,
ZZZ3, UBE2C, OGT, ALAD, CACNA1C, TRIM13, HTR5A, KCNK12, PNLIPRP2, DYSF, PGRMC1, TIMM8A, HMG20B, ATG3, EFR3B, ITIH3, EPHX2, PPP2R5A, ENSA, MAP3K11, TRMT5, CASP1, MIA2, NOX4, TAF4,
ITPR1, TCF7, RENBP, EI24, ITGA2B, PLPBP, COCH, TGM1, WSB1, LOXL2, BBX, XPNPEP2, RBMS1, TLCD3A, NPY, MAB21L1, LOC257152, SYNRG, GM2A, KCNA5, DIMT1, LDB1, PSMC3IP, CDC42BPA, PNKP,
WFDC8, MAU2, SUV39H1, FERMT2, KHDRBS3, KLHL26, APOE, PAH, ZZEF1

Down-regulated or lower (238):
NRIP1, ALDH6A1, CHRNG, HFE, BCR, DUSP7, FOXF1, CALD1, TRIB1, NPRL2, FGFR1, AQP5, HSPA1A, DUSP1, FBXL5, BTF3, CDX1, CEP164, OXSM, CADM1, GRIK3, CLDN18, ABHD17A, GNRHR, NRAS,
GATA4, ARF1, TLE1, ELAVL1, DAB2, EIF5B, ACHE, ACTN4, ABCA12, NUP133, CTNS, COASY, EPB41L1, CD300A, TP53BP2, ARNT2, HDAC3, ZSCAN5A, ALDH7A1, DR1, ALMS1, ALDH3A2, TXNL4B, MISP, FASTKD2,
FOXO1, CASKIN2, CYP1A1, AKR1C1, DMC1, ADD1, HTRA1, CRIM1, CCT8L2, FN3K, CEP83, GPATCH4, CERS2, IGFBP3, FOXI1, APEH, DEDD, DGKA, GAB2, COG7, TMEM50A, GNPTAB, EBP, CACYBP, SLITRK2,
CCT5, ARNT, BUB1, CNOT7, AP3S2, CCNF, CYP2W1, AKT3, PCLAF, H3-3B, ANKH, CLEC4M, FGF14, CRY2, RFX5, DLGAP4, FGF9, HPN, ADCY9, ALDH3B1, ADRB1, ATM, CDC6, GDI2, CALM3,
RBM6, EEF1E1, FAM163A, UGGT1, PLOD3, TGFBR2, CBS, TCEA2, DOCK6, FN1, ADNP, ADM, EGR1, GART, FUS, IHH, CEP57, CD47, ZSWIM1, CALB2, VAT1, DMXL2, CDKN1C, GADD45B, FABP7,
DNAI1, BTG2, EDA, TOR1A, CDH6, ADAM23, GABPB1, DKK1, NFKB2, PPIL2, ZMYM2, CYB5R4, GPER1, CALM1, DHX9, SESN1, MROH9, HDAC4, FMO1, CHIC2, MYBL2, ATP6V1D, CPSF7, CLXN, FDX1,
APBB2, ZNF318, REX1BD, CD80, TSR3, BAX, CEBPD, NR1H2, HPRT1, GRM4, DHRS2, KHSRP, CROCC, KCND2, CEP135, CRTC3, STIP1, AVIL, CD3E, SLC25A46, EIF2B1, SEC63, FAM120A, DBI, CES2,
DRG1, ADIPOQ, CAPZB, ATRX, HILPDA, HACD3, RBM48, KIF22, TMEM242, CDK16, MNAT1, EFCAB14, ATXN7L1, TP53, ICAM3, GANAB, MAP4K4, FKBP1A, CYP4A11, FPR1, FADS1, GRIN2A, PPP1R17, ATP6AP2, ACRV1,
ATP9A, FBN2, CASP2, RPS6KA1, GOSR2, COLEC11, CFLAR, CENPM, FOLR3, FANCI, CCZ1, ANAPC5, UBE3C, BLMH, ATP6V1F, ESRP1, JADE2, RETREG2, CHKB, MSH6, FPGT, CRYAB, TNFRSF21, TRPM3, APOOL,
EVA1B, NT5DC2, FERMT2, CDC34, NR1I2, TAS2R8, GRIN1, GNAL, EMP1, CLSTN1, H3C11, BECN1, ZMIZ1

Gene set: CPC007 HT29 24H-BRD-K84203638-10.0
